Organism: Rattus norvegicus
Source: Enrichr library DrugMatrix
Set type: genes differentially expressed in rat or human cells and tissues after a compound
Resource: https://ntp.niehs.nih.gov/drugmatrix/

Up-regulated or higher (299):
Abcb6 Abcc6 Abhd14b Acad8 Acadvl Acox2 Acsl1 Acsl4 Adamts1 Adora3 Agxt2 Akr1d1 Amacr Apoe Arf5 Asgr2 Asns Tat Atp6v1c1 Atp6v1h Azgp1 Baat Babam2 Bcas2 Bri3
Bsg C18h18orf32 C4bpa Cavin3 Cbr4 Cd1d1 Cd302 Cd63 CES5 Cib1 Cisd1 Cldn3 Clk4 Clu Cmbl Cmc1 Coa5 Col18a1 Cops4 Cops9 Cox14 Cox19 Cox7a2l Cp Cpb2
Cpn1 Cpq Cpt1a Crem Csad Cstb Ctss Cyb5a Cyp17a1 Cyp2a2 Cyp2c11 Cyp2c22 Cyp2c6 Cyp2e1 Cyp7a1 Ddx1 Depp1 Dhrs1 Dio1 Dmac1 Dnajc12 Dnajc15 Uox Dram2 Eif2s1
Eif2s2 Eif3g Eif4a1 Eif4ebp1 Emc2 Emc3 Enpp2 Ephx2 Fabp7 Fads2 Farsb Fcna Fgb Fmo1 G6pd Gadd45gip1 Gars1 Gc Gck Gdf15 Gemin6 Gk Glyatl2 Gnb1 Gspt1
Gstm1 Gsta3 Gstp1 Gtf2b Gys2 H1f0 Haao Hacd2 Hacl1 Hadhb Hal Hcfc1r1 Herpud1 Higd2a Hoga1 Hpn Hprt1 Hsd17b2 HSD3B Hspa8 Hspb8 Iah1 Il6r Imp3 Inhbe Khk
Klf15 Pnp Klkb1 Kti12 Lamp1 Larp7 Lars1 Lias LOC120101643 LOC498277 LOC682217 Lrp11 Lrpap1 Lsm10 Lsr Mag Mat1a Mat2b Mbd3 Mbl1 Mcee Mgat1 Mgat2 Mpc1 Mpnd
Mrpl14 Mrpl28 Mrpl9 Mrps24 Msmo1 Mtarc1 Mtch2 Mterf4 Naxd Naxe Ndufb11 Ndufb8 Nedd4 Nedd8 Nit1 Nit2 Nlgn2 Npm1 Nptxr Nr0b2 Nr3c1 Nubp1 Nudt21 Numb Nupr1
Orm1 Ostf1 P4hb Pacsin3 Pbld1 Pdia4 Pdk1 Pecr Pemt Per1 Pfdn1 Pfdn5 Pfkfb1 Pgrmc1 Pitpnb Pkig Pklr Plac8 Plg Pmvk Pnrc2 Pole4 Polg2 Polr2i Pon1
Ppp1ca Ppp1cc Ppp1r3c Ppp2r1b Prdx4 Prkd3 Prodh2 Psma1 Psmb10 Psmb7 Psmd13 Psmd3 Psme1 Puf60 Pxmp4 Rab11a Rab29 Rarres2 Rnf139 Rpl10a Rpl12 Rpl39 Rps15 RT1-Da Samm50
Sar1b Sars1 Sc5d Sccpdh Scp2 Sdc2 Sdf2l1 Sec22b Selenbp1 Selenop Serp1 Serpina11 Serpina3m Serpina3n Serpind1 Serping1 Sert1 Sfr1 Sft2d1 Slc10a1 Slc22a18 Slc25a20 Slc25a33 Slc27a2 Slc2a2
Slc37a4 Slc38a3 Slc66a2 Slpi Smad5 Sparc Sqor Srd5a1 Srsf5 Stac3 Stbd1 Stmp1 Suclg1 Tacr1 Tbca Tceal9 Timm13 Tm4sf4 Tmem126a Tmem14c Tmem176a Tmem205 Tmem256 Tmt1a Tmub1
Tnfrsf9 Tnfsf12 Tprg1l Trir Tsc22d1 Tsku Tst Ttc1 Txndc15 Ube2v2 Ube2z Ubl4a Ubqln1 UGT1A6 Ugt2b15 Ung Uso1 Usp3 Usp38 Uxt Vps29 Zfp189 Zfp354a

Down-regulated or lower (301):
Aadat, Acaa2, Acadm, Acat1, Acly, Acox1, Acss2, Acta2, Adh1c, Adhfe1, Adipor2, Auh, Agt, Ahcy, Akr7a3, Aldh3a2, Aldh6a1, Amfr, Anapc5, Ang, Ankrd13c, Apcs, Apoa1, Apoa2, Apoa5,
Apoc1, Arg1, Arhgef19, As3mt, Asgr1, Asic3, Atp5f1a, Atp5f1c, Atp5mc1, Atp5mc3, Atp5mf, Avpr1a, Bach1, Banf1, Bckdhb, Bkgd, C1qb, C1qbp, C2, C3, C9, Ca3, Calm2, Calm3, Cbs,
Cd14, Cdc50a, Cdo1, Ces1c, Cfl1, Chpt1, Cideb, Clcc1, Clpx, Clta, Cltc, Comt, Cox5a, Crot, Cxxc5, Cyp1a2, Cyp2f4, Cyp2j3, Cyp3a18, Cyp3a23-3a1, Cyp4f6, Cyp51, Ddx6, Decr1, Degs1,
Dgat2, Diaph1, Dnpep, Dpys, Dusp2, Dusp7, Ebp, Ece1, Eci3, Enpp3, Ephx1, Esd, Etfb, F10, Fabp1, Fam162a, Fbp1, Fbxw5, Fcgrt, Fetub, Fh, Fn3k, Ftcd, Fth1, Furin,
G0s2, G6pc1, Gabarap, Galnt2, Gamt, Gbe1, Gckr, Gda, Glod5, Glul, Gsta2, Gstt3, Hectd1, Hhex, Hibadh, Hmga2, Hmgb1, Hmgcs1, Hmgn1, Hnrnpk, Hnrnpm, Hp, Hrg, Hsd17b10, Hspe1,
Icam1, Id2, Idi1, Irak1, Isca2, Itih3, Itih4, Itpa, Kank1, Kat2b, Katnbl1, Kcna2, Kdelr2, Lamp2, Lamtor2, Lcat, Ldha, Ldhal1, Lipc, Lman1, LOC120102456, Lypla1, Lypla2, Man1a1, Maob,
Map2k5, Mdh2, Mfn2, Mgat3, Mgst1, Mif, Mpst, Mrpl17, Mrpl27, Mrps28, Mrps30, Mrps35, Mtarc2, Mxd4, Ndfip1, Ndufa3, Ndufs2, Ndufs6, Ndufs7, Ndufv2, Net1, Nfib, Ninj1, Nipsnap3a, Nme2,
Nop10, Os9, Osbpl9, Osgin1, Pabir1, Pacc1, Park7, Pcbp1, Pck1, Pdia3, Perp, Pgam1, Pgap6, Pgk1, Pigr, Plau, Plbd2, Plpp3, Pnrc1, Pon2, Popdc2, Ppa1, Ppif, Prdx1, Prelid1,
Prph, Psmb4, Psmd2, Psme4, Pts, Pttg1ip, Pxmp2, Rab5if, Rack1, Rai14, Ran, Rbis, Rbm8a, Retsat, RGD1564906, RGD1565157, Rhog, Rida, Rnase4, Rnasek, Rnf130, Rnls, Rpl18, Rpl23, Rpl29,
Rpl32, Rpl35a, Rpl6, Rps10, Rps11, Rps17, Rps20, Rps3a, Rps7-ps20, Rps8, Rpsa, Rrp7a, Sap18, Sdf4, Selenof, Selenoi, Serpina10, Serpina3c, Shmt2, Skic8, Slc25a3, Slc25a30, Slc40a1, Slco2b1, Smim14,
Smpd1, Smpdl3a, Sod1, Son, Spp2, Ssr2, Stard7, Stmn1, Stradb, Stt3b, Sub1, Sult1a1, SULT1C1, Sult1e1, Sult2a1, Syvn1, Tgoln2, Timm23, Tln2, Tm9sf2, Tmbim6, Tmed2, Tmed9, Tmem150a, Tmem183a,
Tmem97, Tollip, Tpt1, Tspan12, Tspan31, Tubb4b, Txn1, Upb1, Uqcrh, Urod, Use1, Vdac2, Vdac3, Vegfa, Vps51, Vtn, Wbp1l, Wbp2, Wdr83os, Wfdc2, Xpo7, Xylb, Ybx1, Ybx3, Zc3h15-ps3,
Zfp36l1

Gene list: Busulfan-3 mg/kg in Corn Oil-Rat-Liver-0.25d
